Follicular Regulate Cytotoxic-Like Helper GSE133533 3
Mus musculus, Enrichr library RNAseq Automatic GEO Signatures Mouse

Study: GSE133533
Set type: genes differentially expressed between conditions of a GEO RNA-seq study

Up-regulated or higher (250):
H2-T22, Sema7a, Sytl3, Sema4d, Serpinb9, Dhrs7, Wdfy2, Prf1, Ctsd, Wdr1, Ldha, Rras2, Serpinb6b, Afg3l1, Pycard, Cd164, Tmem140, Psmb10, Cks1b, Rbbp7, Pclaf, Tmsb4x, Unc119b, Clgn, Cfl1,
Psma6, Cd52, Arsb, Rps13-ps2, Ryr1, Mettl23, Pmm1, Hint1, Cyb5r4, Pcdhgc3, Lgals3, Prr11, Actr2, Ncapg, Tpx2, Rps11, Ms4a6b, Gbp3, Myo3b, Slamf7, Mylk2, Tapbpl, Racgap1, Psma1, Bmerb1,
Nmi, Ccr5, Rps4x, Enc1, Bub1, Psma5, Rps16, Tfdp1, Rpl24, Atp6v0e, Ankrd29, Ptgr3, Slc25a16, Tuba1b, Lpin1, Cmpk1, Hmgb2, Txndc17, Lair1, Lmnb1, B2m, Sh3rf2, Gm2a, Rad21, Chst11,
Coa5, Glrx, Themis, Tmt1a, Psmd14, Prc1, Idh3a, Ifi47, Ms4a4b, Gzmk, Gm8369, Mad2l1, Gnpda1, Slc46a3, Lrrc8c, Cd47, Ahcy, Psmb8, Prpf18, Dapk2, Nras, Psmb9, Tspyl3, Serpina3g, Efhd2,
Cpsf2, S100a4, Arl6ip1, Cdc42se1, Cyba, Cmklr1, 1500009L16Rik, Gas7, Arl5a, Mbd2, Cd68, Hexb, Ncaph, Rassf3, Leprotl1, Ttc39c, Cbx3, Cdipt, Cep55, Arpc5, Rtkn, Paqr4, Nccrp1, Chst2, Gm10123,
Fkbp10, Crip1, Nab1, Ppp3ca, Lmo1, Ly6a, Impa1, Plk4, Gm10288, Padi2, Txn1, Ncald, Arln, Phf11a, Amd2, Ret, Runx2, Psme1, Rab8a, Cdkn2c, Cnp, Ctla2a, Chsy1, Rac1, Psma2,
Cdca8, Dpysl5, Arb2a, Plekhf1, Rab8b, Rpa2, Rrm2, Xtbd1, Mtpn, Actg1, Ndufs4, Kcnip3, Paics, Arhgdib, Cdk1, Cdkn3, Ostf1, Degs1, Tmem168, Shcbp1, AIM1, Runx3, Capza1, Atp5pb, Glipr2,
Rpl27-ps3, Arhgap19, Eif5a2, RP23-253I14.4, Ostm1, Wipf1, Kcnk5, Prdx3, Rps27a, Tmpo, Nkg7, Ccna2, Abracl, Kars1, Etfb, Erap1, Myo1f, Npc2, Qdpr, Stat1, Gm6637, Cdk6, Unc5cl, Eri1, Slc27a4,
Rnf14, Commd6, Ikzf1, Prdx1, Ildr1, Psmd10, Asf1b, Sh2d1a, Acadl, Top2a, Psmb3, Sar1b, Cdc42, Hgsnat, Cpne1, HIST1H2AP, Rpl13a, Kif11, Fau, Eomes, Cd48, Tubb5, Grb2, Cmc1, Sub1,
Dlg5, Ccl5, Gars1, Clic1, Tram1, Bub3, Ube2c, Cipc, Ccnb1, Npc1, Rab27a, Sephs1, Tbxa2r, Apaf1, Hprt1, Capzb, Nxn, Smc2, Nek7, Hlf, Sptssa, Plek, Rab21, Psme2, Dpy19l1

Down-regulated or lower (250):
2410002F23Rik, 4930562C15Rik, 9430015G10Rik, A630001G21Rik, Acin1, Adam15, Adamts10, Adarb1, Agbl5, Agrn, Akap8l, Ankrd12, Ankrd16, Ankrd23, Arglu1, Armcx5, Atat1, Atf4, Atg16l1, Atg16l2, Bach2, Bicd1, C2cd5, Cbx7, Ccdc9,
Ccnl1, Ccnl2, Ccr8, Cd274, Cd79b, Cdh24, Cdip1, Cdk10, Cdk11b, Cenatac, Chkb, Chrna2, Ciart, Clcf1, Clk2, Clk3, Cxxc1, Dalrd3, Dclre1c, Dennd6b, Dqx1, Dst, Dtx3, Dvl1, Ecm1,
Eml5, Ercc6, Fam193b, Fbrsl1, Fchsd1, Fnbp4, Foxo3, Foxp1, Foxp3, Fuz, Gabbr1, Gadd45g, Gdi1, Gm13722, Gm17131, Gm17971, Gm20605, GM21897, GM21962, Gm3052, Gm37515, Gm38356, Gm42669, Gm42785, Gm42857,
Gm42927, Gm43540, Gm43850, Gm45038, Gm9821, Gnl3, Gpr83, Gprasp1, Gramd1a, Gramd1b, Greb1l, Grik5, Gsap, H2-Q10, Hbs1l, Hexd, Hip1r, Hivep3, Hnrnpll, Hsf4, Hyi, Ifngr2, Igf1r, Ikzf4, Il11ra1,
Ints6l, Irag2, Irf2bp2, Ivns1abp, Izumo1r, Jmjd1c, Jun, Kat6b, Kdm6b, Kif13a, Klc4, Klhdc8b, Klhl17, Krit1, Ktn1, Leng8, Lima1, Lmbr1l, Sap25, Lrrc45, Map2k7, Mapk8ip3, Mast4, Mbd6, Mdm4,
Metap1d, Mettl17, Mettl25b, Mettl3, Mid1, Mroh1, Myo1e, Myo1h, Ncoa3, Nfat5, Nfkbia, Nfkbid, Nfkbiz, Nhsl1, Nisch, Nop56, Npas4, Nr4a1, Nrbp2, Nt5e, Nxf1, Or51ab3, Pank4, Parp6, Paxbp1,
Pdlim7, Per1, Pex6, Phf21a, Phlda1, Pim1, Pisd-ps1, Plaur, Plekhg2, Plxna3, Pmel, Pnisr, Pnpla6, Pogz, Pou2f2, Ppip5k1, Ppp1r12b, Ppp1r15a, Ppp2r3d, Ppp4r1l-ps, Prdm15, Preb, Prkab2, Prpf40b, Psd,
Psg16, Ptpn23, Ptprs, R3hcc1l, Rbbp6, Rbm33, Rbm39, Pan2, Rgl2, Rps6kb2, Rreb1, Rsrc2, Rsrp1, Safb, Safb2, Scrib, Sesn1, Sgsm2, Shfl, Slc12a6, Slc25a23, Slc25a42, Slc26a11, Slc4a8, Slc7a6os,
Smurf2, Snrnp48, Specc1, Spen, Spns1, Srsf7, Ssh3, Stac3, Stx16, Stx1a, Supt20, Sv2a, Swap70, Tagap1, Tars2, Tbc1d30, Tbx6, Tctn1, Tert, Tet2, Tial1, Tincr, Tlcd1, Tmc4, Tmcc1,
Tmem120b, Tmem198b, Tmem72, Tnf, Tnfrsf12a, Tom1l2, Trim39, Trim41, Trpm4, Tspyl2, Ttc28, Usp19, Vamp1, Vamp2, Ythdc1, Zan, Zbtb20, Zc3h7a, Pex1, Zfp280c, Zfp36l1, Zfp523, Zfp609, Zfr2, Zmym6
